Gene set: Genes Changed In Cerebellum Of 12 Week Old ATXN1[82Q] Vs WT GSE122099
Species: Mus musculus
Database: Enrichr library HDSigDB Mouse 2021
Study: GSE122099
Set type: gene signatures collected for Huntington's disease research
Resource: https://www.hdinhd.org/

Genes (1352):
Fam222a, Sema3d, Trem2, Suclg2, Nup93, Omd, Adgrb3, Rbms3, Ogn, Elmo2, Nek2, Mtcl1, Syt9, Senp2, Bicdl1, Lgr5, Plcd3, Abca1, Dhdds, Trnp1, Shank1, Nedd4l, Arpp21, Nans, Kcnj12,
Orai2, Ak7, Svil, Dcaf12l1, Timp2, Pbxip1, Inpp5a, Smox, Grin2d, Ppargc1a, Cck, St3gal3, Drg2, Clic1, Hipk3, Casp9, Th, Fam117a, Btbd3, Ywhah, Arhgap5, Neo1, Tmem64, Slc6a17, Gchfr,
Zfyve28, Bbc3, Fam168b, Ankrd34a, Myrf, Clic4, Cd81, Slc7a5, Galnt13, Cmya5, Rasgef1a, Cd200, Efna5, Cdh6, Grid2, Cdk20, Gpr63, Dot1l, Sowahb, Phc2, Adora1, Ccdc50, Eef2k, Ap2b1, Tiam1,
Fibin, Tollip, Ttc21a, Rasgrp1, Zmat3, Timp4, Csrp1, Ipo5, Spata2l, Ano3, Strn3, Elavl2, Cbx6, Trafd1, Ltbp2, Agfg1, Tmem117, Myh10, Cdc42ep1, Kcnc2, Slc20a1, Gna13, Ccm2, Ptch1, Pip4k2a,
Yif1b, Phospho1, Fndc4, Acss3, Septin7, Atp2a3, Eepd1, Cfap44, Selenom, Pcdh17, Frrs1l, Ncoa1, Cartpt, Cacng5, Atp8b2, Itpr1, Lrp1b, Thbs2, Fam107b, Snx10, Stxbp3, Isoc1, Mprip, Pogk, Polr3k,
Vcl, Icmt, Camsap2, Acadl, Il20rb, Hapln2, Itgb8, Lrch1, Nab1, Ifitm10, Rhpn2, Erc1, Mpv17l2, Cd84, Tmem63c, Hbegf, Bmf, Corin, Gabrb2, Fam20a, Abhd4, Itpkb, Gria4, Ppp2r3a, Cerk,
Psd, Aph1b, Cyp26b1, Pan3, Itm2b, Lix1, Pdgfra, Erbb4, Fam131b, Lrp8, Arhgef3, Bcl2l15, Clmn, Psmd8, Rdh11, Nnat, Rnf145, Npr3, Ptprr, Cdh19, Syt17, St3gal2, Gmppa, Cap2, Stk10,
Arhgef4, Gsap, Tll1, Armh4, Als2, Npy, Tmod3, Sorl1, Sh3gl2, Pcbp4, Apoe, Fgfr1, Diras2, Tmem35a, Cxcl14, Tmem130, Slc31a2, Paqr9, Slc13a4, Syndig1, Mef2d, Cyb561, Snta1, Vps26b, Cipc,
Gpr158, Ergic1, Dnaja4, C3ar1, Zswim5, Smad3, Adora2b, Atoh7, Zbtb7a, Ifngr2, Rgs8, Trim9, Wnt16, Col18a1, Ajap1, Creb5, Glis3, Nptn, Aldh6a1, Tmem41a, Zmat4, Boc, Dusp10, Camk4, Kcnma1,
Enah, Kalrn, Cdh18, Septin4, Plcl1, Garnl3, Rims1, Kcnd2, Espn, Hydin, Arpc5l, Kcnj9, Elovl6, Ntm, Ppp1r1b, Smim13, Ctso, Anks1b, Ptpn4, Slc41a3, Prdx6, Rragd, Cacnb2, Heg1, Sdk1,
Slc5a1, Trib1, Fem1c, Ptprt, Bzw2, Slc13a3, Pcsk6, Inf2, Col2a1, Abhd16a, Baiap3, Cdk2ap2, Shf, Lurap1, Septin5, Ppp3cb, Arhgap26, Mmd2, Aldh1l1, Cep76, Lin7a, Chrdl1, Heatr5a, Vstm2l, Caprin1,
Iqsec2, Zfpm1, Phtf2, Gls, Fbxo2, Slc6a5, Gli1, Kcnip1, Nlrp10, Cd47, Larp1, Reep5, Tmem38a, Mal, Pde7b, St6galnac4, Syt7, Rhob, Fgf9, Srgap1, Gabrq, Pdgfd, Slc35c1, Trabd2b, Adcyap1,
Camk1d, Col1a1, Mapk8ip2, Cracdl, Setd7, Snrk, Fads6, Fbxw7, Gnao1, Gnal, Tspan9, Gfod1, Nrk, Fam78b, Dtx1, Edil3, Chd5, Ecm2, Rin2, Opn3, Gdpd2, Grb14, Egr1, Prrt1, Fgfr3,
Prkab2, Fam174b, Akt3, Cntn3, Thap12, Dgkd, Mdk, Nkx6-2, Mlc1, Prmt8, Ttc9b, Mtus2, Plekhd1, Ntf3, Gprasp1, Brsk2, Smarca4, Abcc12, Sulf2, Polr2a, Cep104, Stap2, Hpcal1, Rab43, Ttll5,
Grb10, Nwd2, Trappc5, Folr1, Plekho1, Farp1, Ddc, Olfm3, Pcdhac1, Adcyap1r1, Slc41a2, Fndc5, Gprin3, Ntng2, Cxxc5, Cd164, Lrrk2, Psd2, B3galnt2, Mctp1, Mns1, Jund, Brinp1, Tuba8, Cachd1,
Magi3, Ostn, Stk32c, Arhgef33, Nkain2, Cadm1, Sh3glb2, Tlr2, Wnt3, Ebf1, Flt3, Rab11fip4, Pkib, Ctsd, Id3, Washc4, Grid1, Maneal, Jun, Dsp, Cdc42bpg, Vgf, Pgrmc1, Endod1, F2r,
Cpne2, Fmnl1, Mfhas1, Crtac1, Hopx, Rnf208, Frmd5, Btbd10, Cdk16, Sh3bp5, Lpgat1, Rreb1, Arap1, Parva, Parp1, Plcb3, Neurod2, Slc22a17, Dusp5, Faah, Ppfia4, Arhgap42, Coro2b, Postn, Sema3c,
Clcn5, Hadhb, Evi2a, Ntrk2, Lpcat4, Casq2, Ncoa7, Gabrb1, Dipk2a, Minar2, Dlg2, Notch3, Sptb, Nlgn2, Mrc1, Myo10, Tmem70, Dennd4b, Sez6l, Ube2ql1, Peak1, Far2, Zmiz2, Csrnp3, Plppr2,
Plin3, Elavl3, Tenm1, Tmbim1, Arhgap32, Iqgap2, Vwa7, Nkain1, Cox6b2, Bicc1, Gas1, Gaa, Ass1, Cacna1h, Usp3, Angpt1, Gpr137c, Mtus1, Apip, Cep72, Mus81, Miga2, Scube3, Stk17b, Trpc3,
Cdk2ap1rt, Pcdhgc3, Tspoap1, Cntfr, Gskip, Gas7, Lamc2, Stmn2, Kcnj11, Igsf10, Stk32a, Slit2, Zwint, Pter, Ttl, Myof, Mapre2, Spag5, Pitpnm1, Bsn, Scrn1, Slc1a3, Alpk2, Aar2, Efnb3,
Lancl1, Gprasp2, Ppm1j, Steap2, Inpp1, Pfpl, Doc2b, Pcp4, Bhlhe41, Pde9a, Samd8, Adgra3, Mlxip, Fam53b, Gdf11, Dcph1, Pdlim2, Cldn11, Slc7a2, Cpt1a, Rnf152, Rcn2, Atp2b2, Hes3, Gpr37l1,
Inhba, Cx3cr1, Myh7, Sulf1, Rspo3, Crkl, Cacna1e, Pik3r1, Coro1a, Kirrel2, Aifm3, Cacng7, Lynx1, Tnpo1, Smim1, Tubb2b, Glul, Epb41l2, Marchf8, Pde1c, Tm6sf1, Tbc1d25, Aldh2, Zdhhc20, Calm1,
Wif1, Slc2a4, Abat, Slitrk4, Susd4, Kcnq3, Dnah2, Nexn, Nab2, Paqr8, Cpm, Dio2, Sema4g, Acsf2, Itih5, Unc13a, Ccdc107, Cpne9, Abhd6, Wdr6, Susd6, Tox, Soat1, Prodh, St8sia5,
Trim37, Mamdc2, Elmod1, Pcdhga1, Pvalb, Mdfi, Sipa1l1, Napa, Plxdc1, Cnnm1, Pm20d1, Fnbp1l, Sv2c, Tlnrd1, Gabra1, Auts2, Aqp6, Arhgef7, Stxbp5l, Maz, Calm2, Mn1, Fut8, Rapgef3, Large1,
Elovl2, Pacsin1, Slc9a3, Cyp27a1, Camk2b, Clu, Trim62, Plp1, Fam163b, Cd63, Capn15, Mtss1, Lgalsl2, Tnc, Nptxr, Asph, Tnpo2, Slc18a2, Hnmt, Camk2a, Id2, Lingo4, Sgpp2, Scn2b, Itpka,
Wscd2, Cd82, Prkcz, Rps6ka3, Sycp1, Epor, Msx1, Ttyh1, Sorcs1, Dipk1a, Fut2b, Fam131a, Cdk5r2, Kcnip4, Tmie, Bcas1, Tmem59l, Ly6h, Adamts5, Dym, Faap100, Sncg, Slc4a1, Tprkb, Kcnc3,
Slc7a11, Homer3, Aldoc, Cd38, Atp2a2, Nt5m, Fzd2, Cpe, Dync1li1, Wsb2, Insyn1, Limk1, Prdx1, Rab40c, Aldh1b1, Amigo1, Vwa8, Clstn3, Timp3, Agl, Wiz, Kcnc1, Nrarp, Dgkh, R3hdm2,
Nxph1, Cldnd1, Acan, Fgd3, Kctd1, Gsn, Kif26b, Gprin1, Ryr1, Mapt, Kif3c, Tenm3, Ccdc92, Nmnat2, Atp2b4, Bend6, Dap, Nomo1, Pip4k2c, Hrk, Tcof1, Rtel1, Foxd1, Fgf7, Dtx4,
Pkp3, Cacnb4, Slc16a6, Pak3, Dbndd2, Fam169a, Lifr, Lingo3, Kcnip3, Selenow, Ccdc74a, Bmp2k, Nadk2, Arhgef19, Paqr7, Slc39a12, Syt2, Zbtb46, Unc13c, Mapk11, Plcxd1, Gnai1, Atxn2l, Anln, Atp2b3,
Grb7, Tgfbr1, Scn4b, Etv5, Tmem132c, Tlcd1, Srrm3, Gal3st3, Spata13, Ust, Hexb, Kcnmb4, Uspl1, Rasl11b, Traf1, Eef1a1, Adcy8, Coch, Bcar1, Inpp4a, Scn1b, Fkbp1a, Dlgap4, Gabrg1, Sdc4,
Ina, Rgl3, Pid1, Crtc1, Ndst3, Fzd9, Parp6, Lhfpl2, Oprl1, Rab31, Pgm1, Slc2a12, Ppp1r17, Fam184b, Col1a2, Rgs7bp, Stil, Akain1, Ccnd1, Kcnh1, Maml3, Lrrtm1, Pcdhb16, Lrrfip1, Tspan13,
Samd5, Serpine2, Slc29a3, Dmd, Cyth3, Ptprf, Tmem200c, Pcdhac2, Plpp6, Pip5k1c, Ahi1, Pde5a, Shisa6, Fam13a, Tmem179, Csdc2, Pygb, Mast3, Dipk1b, Gab1, Gpam, Shc4, Synrg, Srl, Camsap3,
Pappa, Fbxo7, Zyx, Cyfip2, Olig1, Rhoq, Mog, Ppp4r4, Clcn2, Spag1, Atp1a2, Tfg, Efhd2, Sppl2b, Irs4, Tmem25, Arhgap20, Arhgap36, Ablim1, Spcs3, Gja1, Cds1, Slc25a22, Ubash3b, Strip2,
Fam114a2, Cox4i2, Ehd3, Cd44, Lhpp, Schip1, Nptx1, Carhsp1, Rmdn3, Cdkn1c, Mapk4, Prrt2, Kcnk12, Fbxl16, Dchs1, Sft2d2, Zdbf2, Syt12, Slc25a23, Grm5, Gng13, Itm2c, Dpysl3, Ptprm, Kcnh3,
Spire1, Itgb1bp1, Pou3f2, Smg7, St18, Hk2, Slc1a2, Unc80, Gria3, Smpx, Pdlim1, Atg9a, Zfyve9, Narf, Lrrc49, Gprc5c, Rnf19b, Fndc3b, Tal1, Sh2b3, Foxj1, Cep126, Marcks, Rhod, Osbp2,
Cd28, Lhx5, Srcin1, Ak3, Ankrd40, Nrsn1, Gpt2, Mobp, Foxk1, Csf1r, Vstm2b, Nol4, Htr1b, Egln3, Ap3s1, Tinf2, Ngfr, Irx2, Triobp, Pam, B3galt5, Alcam, Map4k2, Rtn1, Ksr2,
Ebf2, Dsel, Rhobtb2, Gca, Gabra6, Grk2, Aatf, Tle5, Iglon5, Ctsz, Eva1a, Mindy1, St6galnac3, Rora, Nebl, Ajm1, Mink1, Slc43a2, Sptbn2, Cacna2d2, Gabbr2, Clip3, Glra1, Cpsf4l, Ankrd50,
Plppr5, Stac, Slc25a30, Gramd1b, Laptm4a, Lgi1, Kcna2, Atl2, Twsg1, Rida, Tyro3, Pigs, Rims2, Casp3, Acsl3, Dnah3, Gpd1, Desi1, Lhx1, Sec61a1, Mpzl3, Etnppl, Arhgap31, Dgkg, Lyn,
Eif2ak3, Snap25, Myo7a, Lgr6, Tmem200b, Prkg1, Ebf3, Luzp1, Gfap, Fstl4, Abcd2, Sbk1, Eml1, Atp6v1g2, Tmem132b, Mical2, Rnd2, Bdnf, Etv4, Macroh2a1, Rasgef1b, Tex261, Cst3, Slc16a12, Ccdc28b,
Rictor, Lrrn3, Slc25a29, E2f4, Lmo2, Cdc42ep4, Pcdh10, Uchl1, Dnah9, Ppard, Astn2, Agt, Cbln4, Tspan5, Cspg4, Grin1, Bmp8a, Prrx1, Usp11, Nsg1, Elovl7, Agap3, Tmeff1, Rorc, Gpm6b,
Ptgds, Igsf11, Col5a1, Dbndd1, Kcnt1, Sv2b, Psat1, Nt5dc2, Col16a1, Tecr, Wnk2, Ecrg4, Kcnj3, Agfg2, Cacna1a, Ppt2, Inpp5d, Foxp4, St6galnac6, Plaat3, Shank3, Ncald, Tmem62, Agtpbp1, Adcy1,
Lrrn2, Ppfia1, Trim44, Mthfsd, Syt16, Tle2, Bcl11a, Ninl, Pla2g7, Plcb1, Hspa12a, Plat, Pxn, Camsap1, Ttbk1, Cd9, Slc1a4, Usp6nl, Mpp3, Khdrbs3, Arhgef37, Micall1, Celf1, Cygb, Adra2a,
Map3k12, Lamb2, Tnfaip6, Cpeb1, Spns2, Ubl4a, Cacng4, Dgkk, Erg28, Kcnab1, Grid2ip, Grik1, Chst8, Rtkn, Slc9a5, Ablim2, Hmcn1, Erp29, Rab3d, Smco3, Cdon, Kcng4, Olig2, Ldoc1, Abcc8,
B4galt5, Megf6, Plekhb1, Septin8, Padi2, Kif5a, Tmem266, Speg, Septin11, Lag3, Epb41, Ndrg1, Sema7a, Clstn2, Creg1, Sh2d3c, Septin3, Tuba4a, Fbn1, Tenm2, Ythdf1, Npdc1, Pnma2, Sybu, Gldc,
Dpp10, Paxbp1, Ppp1r3c, Cabp2, Gdpd1, Tdrkh, Sestd1, Grin2c, Fgf11, Prkcg, Cacng2, Bach2, Sptssb, Snx13, Spock2, Acvr1c, Fxyd1, Gnaq, Mxra7, Eomes, Lgi4, Kcnn2, Cntn6, Shisal1, Eef1a2,
Adgrg1, Fbrsl1, Npr1, Epn2, Acsl5, Msn, Lmtk2, Dolpp1, Rnf182, Calb1, Prrt3, Fmod, Ipcef1, Olfm1, Antxr1, Exph5, Adamts20, Smpd4, Trim16, Cfl1, Josd1, Man1c1, Alx4, Ank1, Ets2,
Galr1, Cttnbp2, Rps6kc1, Metrn, Ryr3, S1pr2, Srgap2, Dnajc5, Cadps2, Dgcr2, Skor2, Ncor1, Cnot6l, Lmo7, Sema3b, Ptchd4, Camkk2, Aebp1, Usp28, Cdh13, Adra1a, Arnt2, Dner, Cystm1, Mapre3,
C1ql3, Nxph4, Ptgr2, AW551984, Mylip, Pitpnm3, Plch2, Zdhhc5, Cldn1, Srebf1, Wwp1, Cyp7b1, Xk, Cemip, Plcb4, Slc22a15, Reep2, Panx1, Ppp3ca, Hapln4, Tpm2, Phlda3, Dusp4, B3gnt5, Thy1,
Dagla, Rbfox1, Clvs1, Neto2, Pcp2, Plekhm2, Aff1, Selenos, Ptpn3, Limd1, Hspa14, Tmem184b, Enpp4, Als2cl, Marchf4, Nell1, Lamp2, Ank2, Cpeb2, Rgs6, Pgbd5, Hacd2, Capn2, Cdc42bpa, Kcna6,
Bean1, Gabbr1, Clec2l, Chn2, Epb41l1, Dbt, Rabl6, Tacc1, Wwc1, Nefl, Fbln7, Madd, Tmem132a, Mtss2, Lasp1, Them6, Dpp8, Cnp, Kctd12, Pou3f3, Mex3a, Igfbp5, Dusp16, Mbp, Pde4dip,
Lpl, Dennd11, Chgb, Dach1, Arhgap24, Rab15, Phgdh, Grm1, Rflnb, Gria1, Bmpr1b, Lrrtm3, Phldb2, Cacna1g, Kcnk3, Fbxl22, Nog, Eps8l2, Calb2, Arap2, Usp46, Slc6a6, Slc2a13, Trps1, Carmil2,
Osbpl6, Map3k20, Alad, Prex2, Mfsd2a, Ngef, Dpy19l3, Cic, Mfsd12, Baiap2, Fstl1, Hivep2, Ece1, Atp6ap1l, Tspan11, Foxk2, Dyrk3, Pmepa1, Tlcd3b, Zcchc24, Tmem94, Snph, Ankrd33b, Kcnq4, Hadh,
Adamts15, Shank2, Zdhhc14, Dync1li2, Ap1ar, Psd3, Acaa2, Cadm3, Adam11, Adamts3, Adam23, Ildr2, Layn, Tnfrsf12a, Dgkz, Slc24a4, Cdc20, Epb41l4b, Tspan14, Sla, Rcan2, Plk5, Cyfip1, Inpp5e, Itpr2,
Jam3, Cbln3, Pcdh9, Map6d1, Pcdh19, Atp11a, Spp1, Chrnb2, Mlph, Shisa4, Rasa3, Scn2a, Rph3a, Phyhip, Atrnl1, Mgat5b, Chn1, Rbfox3, Slc1a6, Ppp1r16b, Asic1, Etv1, Manba, S1pr5, Ampd2,
Trio, Camta2
